Gene set: Etoposide-188 mg/kg in Corn Oil-Rat-Liver-1d
Species: Rattus norvegicus
Database: Enrichr library DrugMatrix
Set type: genes differentially expressed in rat or human cells and tissues after a compound
Resource: https://ntp.niehs.nih.gov/drugmatrix/

Up-regulated or higher (322):
A2m, Aadac, Abhd14b, Abhd2, Acaa2, Acadm, Acadvl, Acox2, Acsl4, Agxt2, Ahcy, Aif1, Akr7a3, Alb, Aldh3a2, Anapc5, Ang, Anpep, Apcs, Apoa1, Apoa2, Apoa5, Apoc1, Apoe, Araf,
Arf4, Arl8b, Asgr2, Tat, Atp5mc3, Atp5pb, Atp6v1h, Bcap31, Bckdhb, Bola1, Bsg, Btf3, C1qa, C1qb, C1qc, C2, C5h1orf210, C5h1orf50, C5l1, Calm2, Carhsp1, Ccl6, Ccs, Ccz1, Cd14,
Cd3d, Cdc42, Cdh1, Cdh17, Cdk1, Cdo1, Cib1, Cideb, Cldn3, Clk4, Clu, Coa5, Col18a1, Cops9, Cox14, Cox19, Cox7b, Cp, Cpne3, Cpq, Cpt1a, Cr1l, Cstb, Ctsl, Cxcl1,
Cxcl9, Cyb5a, Cyp17a1, Cyp2a2, Cyp2c11, Cyp3a18, Cyp3a23-3a1, Cyp7a1, Dcxr, Ddc, Ddx6, Decr1, Degs1, Dnajb9, Dnase1l3, Dram2, Dusp11, Dynll1, Egfr, Eif3g, Emc3, Enpp1, Enpp2, Ethe1, F10,
Fabp7, Fads2, Farsb, Fcf1, Fcgrt, Fcna, Fetub, Fkbp11, Fkbp1a, Fmo1, Fth1, Gadd45gip1, Gamt, Gc, Gchfr, Gck, Gdf15, Glyatl2, Gpnmb, Grhpr, Grpel1, Gsta2, Gsta3, Guk1, Hadh,
Herpud1, Hexa, Hmgn1, Hp, Hprt1, Hsd17b2, HSD3B, Hspa8, Hspe1, Htra1, Icam1, Il6r, Irf7, Itih4, Ivd, Jtb, Kcnt1, Klf15, Klf9, Klkb1, Kmt2b, Lage3, Lamp1, Lamtor2, Lcat,
Lgals3bp, LOC100910973, LOC679725, LOC685548, Lrp11, Lrpap1, Lurap1l, Macrod1, Marchf6, Mat1a, Mbd3, Mbl1, Mfge8, Mgmt, Micos10, Mpnd, Mrfap1, Mrpl17, Mrpl28, Mrpl42, Mrps18b, Mrps24, Mrps25, Myadm, Ncln,
Ndufa5, Ndufb11, Ndufb5, Ndufb8, Nipsnap1, Nipsnap3a, Nme2, Nr0b2, Nr1h3, Nr1i2, Nudt16l1, Nupr1, Oas1k, Orai1, Pabir1, Pccb, Pck1, Pemt, Pfkfb1, Pgcka1, Pigr, Pigu, Pkdcc, Plac8, Plau,
Plbd2, Plg, Plpp3, Pnrc2, Polg2, Polr2i, Ppp1ca, Ppp2r5e, Prdx1, Prdx4, Proc, Psma4, Psma6, Psmb10, Psmb3, Psmb9, Psmd6, Psme1, Psme2, Puf60, Rab11a, Rab29, Rdh11, Retsat, Rexo2,
RGD1563521, RGD1564906, Rnase4, Rnd2, Rnf128, Rnls, Rpl12, Rpl18, Rpl23, Rpl32, Rpl39, Rps10, Rps11, Rps15, Rps17, Rps20, Rps6, S100b, Sar1b, Scp2, Sdc2, Sdf4, Sec11a, Selenof, Selenow,
Serpina10, Serpina11, Serpina3c, Serpina3n, Serpind1, Sert1, Skap2, Slc22a18, Slc25a33, Slc2a2, Slc37a4, Slc40a1, Slc6a13, Smad5, Snw1, Sod1, Sparc, Spcs3, Spp2, St3gal6, Stag1, Stat3, Stbd1, Stmn1, Stt3b,
SULT1C1, Tarbp2, Tars1, Tbca, Tcea3, Timm8a1, Tmem176a, Tmem205, Tnf, Tob2, Tpp1, Tprg1l, Tram1, Trap1, Trappc1, Trim28, Tsku, Tspan12, Tst, Ttc1, Tubb4b, Txn1, Tyrobp, Ube2b, Ube2l6,
Ubl4a, Ugt2b15, Upb1, Uqcc2, Urah, Use1, Usp18, Uxt, Vdac2, Vdac3, Vegfa, Vps29, Vtn, Wbp1l, Wdr12, Wfdc2, Yipf1, Yipf5, Ywhah, Zeb1, Zfand6, Zfp354a

Down-regulated or lower (278):
Aadat, Abcb11, Abcc6, Abi1, Acaa1b, Acads, Acly, Acox1, Acsl1, Acss2, Acta2, Acy1, Adh1c, Adora3, Adtrp, Agpat2, Ak2, Akr1c14, Akr1d1, Alas2, Amacr, Aox1, As3mt, Asic3, Aspg,
Atp5f1a, Atp5mc2, Atp5mf, Atp6ap2, Azgp1, Bkgd, Bmal1, Bri3, C10h5orf15, C17h6orf62-ps1, C3, C4bpb, C9, Ca3, Canx, Cavin3, Cd302, Cd36, Cd74, Cd8b, Cdkn2c, CES5, Cfi, Chst10, Cisd1,
Cmbl, Cmc1, Comt, Cops6, Cox18, Cox5a, Cpb2, Crat, Creg1, Crot, Csrp1, Cth, Cul3, Cyp2c22, Cyp2c6, Cyp2e1, Cyp2f4, Cyp4f6, Cyp51, Depp1, Derl1, Dgat2, Dhtkd1, Dmgdh, Dnajc15,
Dpyd, Dstn, Dusp2, Dusp3, Ebp, Eci3, Eef1b2, Eef2, Eif3h, Eif4g2, Enpep, Enpp3, Ephx2, Etfb, Etnk1, F5, Fabp1, Fasn, Fbp1, Fbxo7, Fbxw5, Fdft1, Fgb, G0s2, G6pc1,
Gbe1, Gclc, Ghdc, Gk, Glod5, Glul, Gnmt, Gsr, Gstt3, Gucy1b2, Hal, Hao2, Hmga2, Hmgcr, Hmgcs1, Hrg, Hsd17b10, Hsd17b6, Hspa5, Hspb8, Idi1, Inhbe, Insig2, Insyn1, Irak1,
Isca2, Itih3, Itpa, Katnbl1, Kcna2, Kdelr2, Ldha, Ldhal1, LOC120101643, LOC120102456, LOC302085, Lsr, Map2k5, Me1, Mgat3, Mgst1, Mif, Mlycd, Mpdu1, Mrps5, Msmo1, Mtarc2, Mtor, Mvd, Napa,
Ndel1, Ndufa3, Ndufaf8, Net1, Nfe2l2, Nit2, Nlgn2, Nomo1, Notch2, Nptxr, Nr1h4, Nrep, Nsdhl, Ntmt1, Nudt7, Oaf, Orm1, Osgin1, Ostf1, P4hb, Pacc1, Pah, Papss2, Pcbp1, Pdia3,
Pdia4, Pecr, Perp, Pgap6, Pgk1, Pgrmc1, Pgrmc2, Phb2, Pitpnb, Pklr, Plaat3, Plin3, Pmvk, Pnrc1, Pon1, Pon2, Popdc2, Ppa1, Ppcs, Ppif, Ppp1r3c, Ppp2r1b, Prlr, Prodh1, Prodh2,
Prph, Psmb7, Psmd2, Pts, Pttg1ip, Pxmp2, Rab5a, Rab5if, Ran, Rarres2, Rbbp7, Rbm8a, Rbp1, Rcbtb2, Rcl1, RGD1561181, RGD1565157, Rnaset2, Rpl10, Rpl29, Rps19, Rpsa, Rrp7a, RT1-Da, Sc5d,
Secisbp2l, Selenop, Sephs2, Serp1, Serpina3m, Serping1, Serpini2, Shmt2, Sigmar1, Slc19a2, Slc25a20, Slc25a30, Slc27a2, Slc38a3, Slco2b1, Slpi, Smim14, Smpd1, Sqor, Srd5a1, Stac3, Stard10, Stradb, Suclg1, Sult1a1,
Sult1e1, Sult2a1, Sumo3, Swi5, Sypl1, Tbce, Tgoln2, Tln1, Tln2, Tm9sf2, Tmed2, Tmed7, Tmed9, Tmem14c, Tmem150a, Tmem97, Trappc2l, Ttc19, Ttn, Ugp2, Uqcrh, Uso1, Usp3, Vps51, Wdr13,
Yars1, Ybx3, Zfp36l1
